Organism: Homo sapiens
Source: Harmonizome dataset CMAP Signatures of Differentially Expressed Genes for Small Molecules
Set type: small molecule perturbation
Association: gene-small molecule associations by differential expression of gene following small molecule perturbation
Measurement: gene expression by microarray

Increased expression (100):
- KCNAB1 (potassium voltage-gated channel subfamily A regulatory beta subunit 1)
- ARHGEF9 (Cdc42 guanine nucleotide exchange factor 9)
- GIT1 (GIT ArfGAP 1)
- PPIL2 (peptidylprolyl isomerase like 2)
- MAP2K7 (mitogen-activated protein kinase kinase 7)
- PLEKHG3 (pleckstrin homology and RhoGEF domain containing G3)
- LAMC2 (laminin subunit gamma 2)
- NELL2 (neural EGFL like 2)
- CLTC (clathrin heavy chain)
- NUP54 (nucleoporin 54)
- GPR161 (G protein-coupled receptor 161)
- PMEL (premelanosome protein)
- KCTD17 (potassium channel tetramerization domain containing 17)
- CNGA1 (cyclic nucleotide gated channel subunit alpha 1)
- KCTD14 (potassium channel tetramerization domain containing 14)
- CACFD1 (calcium channel flower domain containing 1)
- IBTK (inhibitor of Bruton tyrosine kinase)
- NEB (nebulin)
- ZNF44 (zinc finger protein 44)
- GCNT4 (glucosaminyl (N-acetyl) transferase 4)
- EXD3 (exonuclease 3'-5' domain containing 3)
- UNKL (unk like zinc finger)
- ZER1 (zyg-11 related cell cycle regulator)
- SEMA3E (semaphorin 3E)
- KLK12 (kallikrein related peptidase 12)
- ORAI2 (ORAI calcium release-activated calcium modulator 2)
- TRD (T cell receptor delta locus)
- PTN (pleiotrophin)
- SRF (serum response factor)
- TAF1C (TATA-box binding protein associated factor, RNA polymerase I subunit C)
- TBX2 (T-box transcription factor 2)
- MTCL2 (microtubule crosslinking factor 2)
- TRA (T cell receptor alpha locus)
- GPC3 (glypican 3)
- PLA2G2A (phospholipase A2 group IIA)
- FAXDC2 (fatty acid hydroxylase domain containing 2)
- NFKB2 (nuclear factor kappa B subunit 2)
- WHR1 (winged helix repair factor 1)
- LTBP4 (latent transforming growth factor beta binding protein 4)
- TLR3 (toll like receptor 3)
- CD52 (CD52 molecule)
- SPOCK2 (SPARC (osteonectin), cwcv and kazal like domains proteoglycan 2)
- EGR2 (early growth response 2)
- LRRN2 (leucine rich repeat neuronal 2)
- KCNS1 (potassium voltage-gated channel modifier subfamily S member 1)
- PLA2G6 (phospholipase A2 group VI)
- ARAP1 (ArfGAP with RhoGAP domain, ankyrin repeat and PH domain 1)
- CDKN1C (cyclin dependent kinase inhibitor 1C)
- HEXIM1 (HEXIM P-TEFb complex subunit 1)
- PDZK1 (PDZ domain containing 1)
- KDM6B (lysine demethylase 6B)
- DPF1 (double PHD fingers 1)
- UCP1 (uncoupling protein 1)
- E2F1 (E2F transcription factor 1)
- TNK1 (tyrosine kinase non receptor 1)
- SLC12A4 (solute carrier family 12 member 4)
- NTF3 (neurotrophin 3)
- RALGAPA1 (Ral GTPase activating protein catalytic subunit alpha 1)
- PDLIM7 (PDZ and LIM domain 7)
- L3MBTL1 (L3MBTL histone methyl-lysine binding protein 1)
- DMWD (DM1 locus, WD repeat containing)
- CEP135 (centrosomal protein 135)
- CYP2C9 (cytochrome P450 family 2 subfamily C member 9)
- UBE2B (ubiquitin conjugating enzyme E2 B)
- SCN11A (sodium voltage-gated channel alpha subunit 11)
- PURA (purine rich element binding protein A)
- SPINK5 (serine peptidase inhibitor Kazal type 5)
- DYRK1B (dual specificity tyrosine phosphorylation regulated kinase 1B)
- FGFR1 (fibroblast growth factor receptor 1)
- PBXIP1 (PBX homeobox interacting protein 1)
- NDE1 (nudE neurodevelopment protein 1)
- RUNDC3A (RUN domain containing 3A)
- DMP1 (dentin matrix acidic phosphoprotein 1)
- CGA (glycoprotein hormones, alpha polypeptide)
- BMP7 (bone morphogenetic protein 7)
- SPOCK3 (SPARC (osteonectin), cwcv and kazal like domains proteoglycan 3)
- HUWE1 (HECT, UBA and WWE domain containing E3 ubiquitin protein ligase 1)
- RAB3D (RAB3D, member RAS oncogene family)
- SULT1E1 (sulfotransferase family 1E member 1)
- ZXDB (zinc finger X-linked duplicated B)
- SLN (sarcolipin)
- KSR1 (kinase suppressor of ras 1)
- CD160 (CD160 molecule)
- CNTNAP2 (contactin associated protein 2)
- RGS10 (regulator of G protein signaling 10)
- NOS1AP (nitric oxide synthase 1 adaptor protein)
- POMT2 (protein O-mannosyltransferase 2)
- SYDE1 (synapse defective Rho GTPase activating protein 1)
- DEPP1 (DEPP autophagy regulator 1)
- ZFP36L1 (ZFP36 like 1 zinc finger CCCH-type)
- NFKBIB (NFKB inhibitor beta)
- CREM (cAMP responsive element modulator)
- ERG (ETS transcription factor ERG)
- RUNX1 (RUNX family transcription factor 1)
- KCNK12 (potassium two pore domain channel subfamily K member 12)
- NR2E3 (nuclear receptor subfamily 2 group E member 3)
- EGFL7 (EGF like domain multiple 7)
- ISG20L2 (interferon stimulated exonuclease gene 20 like 2)
- DSG3 (desmoglein 3)
- CAMKV (CaM kinase like vesicle associated)

Decreased expression (98):
- SOAT1 (sterol O-acyltransferase 1)
- NMD3 (NMD3 ribosome export adaptor)
- LY6D (lymphocyte antigen 6 family member D)
- ZNF230 (zinc finger protein 230)
- YIPF5 (Yip1 domain family member 5)
- RCL1 (RNA terminal phosphate cyclase like 1)
- MCTP1 (multiple C2 and transmembrane domain containing 1)
- RAB27B (RAB27B, member RAS oncogene family)
- PSAT1 (phosphoserine aminotransferase 1)
- ANKFY1 (ankyrin repeat and FYVE domain containing 1)
- BSPRY (B-box and SPRY domain containing)
- HOXA4 (homeobox A4)
- NDP (norrin cystine knot growth factor NDP)
- CMAS (cytidine monophosphate N-acetylneuraminic acid synthetase)
- PIGP (phosphatidylinositol glycan anchor biosynthesis class P)
- YAF2 (YY1 associated factor 2)
- CPZ (carboxypeptidase Z)
- TCTN2 (tectonic family member 2)
- PLA2G1B (phospholipase A2 group IB)
- TPST1 (tyrosylprotein sulfotransferase 1)
- OSMR (oncostatin M receptor)
- CASP3 (caspase 3)
- SGPP1 (sphingosine-1-phosphate phosphatase 1)
- SLC30A1 (solute carrier family 30 member 1)
- PEX26 (peroxisomal biogenesis factor 26)
- DDX51 (DEAD-box helicase 51)
- PSMD10 (proteasome 26S subunit, non-ATPase 10)
- RAB36 (RAB36, member RAS oncogene family)
- ZNF222 (zinc finger protein 222)
- ETAA1 (ETAA1 activator of ATR kinase)
- TINAGL1 (tubulointerstitial nephritis antigen like 1)
- SYNGR3 (synaptogyrin 3)
- APOO (apolipoprotein O)
- ZNF770 (zinc finger protein 770)
- IPO8 (importin 8)
- PID1 (phosphotyrosine interaction domain containing 1)
- C1orf56 (chromosome 1 open reading frame 56)
- GTF2I (general transcription factor IIi)
- RAB23 (RAB23, member RAS oncogene family)
- ASH1L (ASH1 like histone lysine methyltransferase)
- AKTIP (AKT interacting protein)
- HLA-DMA (major histocompatibility complex, class II, DM alpha)
- FGF23 (fibroblast growth factor 23)
- NUS1P3 (NUS1 pseudogene 3)
- CA9 (carbonic anhydrase 9)
- EML4 (EMAP like 4)
- PARPBP (PARP1 binding protein)
- BAG4 (BAG cochaperone 4)
- GDAP1 (ganglioside induced differentiation associated protein 1)
- RGS17 (regulator of G protein signaling 17)
- RFX7 (regulatory factor X7)
- EXOC5 (exocyst complex component 5)
- GPATCH2L (G-patch domain containing 2 like)
- ABHD17B (abhydrolase domain containing 17B, depalmitoylase)
- SERPINI1 (serpin family I member 1)
- SUPT3H (SPT3 homolog, SAGA and STAGA complex component)
- EEA1 (early endosome antigen 1)
- CRYZ (crystallin zeta)
- ANOS1 (anosmin 1)
- GTF3C4 (general transcription factor IIIC subunit 4)
- VASH1 (vasohibin 1)
- ZNF571 (zinc finger protein 571)
- LMNB1 (lamin B1)
- MBTPS2 (membrane bound transcription factor peptidase, site 2)
- TMEM230 (transmembrane protein 230)
- CDKN2AIP (CDKN2A interacting protein)
- RNF170 (ring finger protein 170)
- CHM (CHM Rab escort protein)
- CXCL3 (C-X-C motif chemokine ligand 3)
- MFSD6 (major facilitator superfamily domain containing 6)
- LIG4 (DNA ligase 4)
- CLCA1 (chloride channel accessory 1)
- BRIP1 (BRCA1 interacting DNA helicase 1)
- H4C1 (H4 clustered histone 1)
- ZNF350 (zinc finger protein 350)
- GNA13 (G protein subunit alpha 13)
- NT5DC3 (5'-nucleotidase domain containing 3)
- SEC24B (SEC24 homolog B, COPII component)
- MGP (matrix Gla protein)
- P2RY6 (pyrimidinergic receptor P2Y6)
- FKBP1B (FKBP prolyl isomerase 1B)
- PLEKHF1 (pleckstrin homology and FYVE domain containing 1)
- GPRASP1 (G protein-coupled receptor associated sorting protein 1)
- PRR15L (proline rich 15 like)
- DNAJA2 (DnaJ heat shock protein family (Hsp40) member A2)
- TMSB15A (thymosin beta 15A)
- ELSPBP1 (epididymal sperm binding protein 1)
- ZNF273 (zinc finger protein 273)
- IRAK4 (interleukin 1 receptor associated kinase 4)
- NID2 (nidogen 2)
- CRADD (CARD and death domain containing adaptor protein)
- VN1R1 (vomeronasal 1 receptor 1)
- SELENOT (selenoprotein T)
- COMMD10 (COMM domain containing 10)
- SAYSD1 (SAYSVFN motif domain containing 1)
- SYT17 (synaptotagmin 17)
- CXCL2 (C-X-C motif chemokine ligand 2)
- SCYL2 (SCY1 like pseudokinase 2)

Gene set: lidocaine-4596
